Gene list: Idarubicin (hydrochloride)_Hs 766T
Species: Homo sapiens
Database: Harmonizome dataset Tahoe Therapeutics Tahoe 100M Perturbation Atlas
Description: Idarubicin (hydrochloride) perturbation in Hs 766T cell line (Tahoe Therapeutics)
Set type: drug perturbation
Association: gene-drug perturbation associations by differential expression of gene following drug perturbation
Measurement: gene expression by RNA-seq

Increased expression (100):
- MTSS1 (MTSS I-BAR domain containing 1)
- MT2A (metallothionein 2A)
- RPS6 (ribosomal protein S6)
- FTH1 (ferritin heavy chain 1)
- STC1 (stanniocalcin 1)
- PDE4D (phosphodiesterase 4D)
- HSP90AA1 (heat shock protein 90 alpha family class A member 1)
- TGM2 (transglutaminase 2)
- PODXL (podocalyxin like)
- HSP90AB1 (heat shock protein 90 alpha family class B member 1)
- GBE1 (1,4-alpha-glucan branching enzyme 1)
- KCNK1 (potassium two pore domain channel subfamily K member 1)
- RPS8 (ribosomal protein S8)
- MT1E (metallothionein 1E)
- SERPINE1 (serpin family E member 1)
- RAI14 (retinoic acid induced 14)
- RPS12 (ribosomal protein S12)
- RPS2 (ribosomal protein S2)
- EZR (ezrin)
- SERPINE2 (serpin family E member 2)
- BNIP3L (BCL2 interacting protein 3 like)
- AKAP12 (A-kinase anchoring protein 12)
- BHLHE40 (basic helix-loop-helix family member e40)
- PGAM4 (phosphoglycerate mutase family member 4)
- ANXA1 (annexin A1)
- ARHGAP21 (Rho GTPase activating protein 21)
- BARX2 (BARX homeobox 2)
- HSPA8 (heat shock protein family A (Hsp70) member 8)
- FNDC3B (fibronectin type III domain containing 3B)
- SRRM2 (serine/arginine repetitive matrix 2)
- TPM3 (tropomyosin 3)
- MXI1 (MAX interactor 1, dimerization protein)
- KLF5 (KLF transcription factor 5)
- SYNE2 (spectrin repeat containing nuclear envelope protein 2)
- GPRC5A (G protein-coupled receptor class C group 5 member A)
- DOK5 (docking protein 5)
- EEF2 (eukaryotic translation elongation factor 2)
- SLK (STE20 like kinase)
- MEGF6 (multiple EGF like domains 6)
- LAMA5 (laminin subunit alpha 5)
- SLCO4A1 (solute carrier organic anion transporter family member 4A1)
- PCBP2 (poly(rC) binding protein 2)
- IFIT2 (interferon induced protein with tetratricopeptide repeats 2)
- B2M (beta-2-microglobulin)
- GAPDH (glyceraldehyde-3-phosphate dehydrogenase)
- FAM107B (family with sequence similarity 107 member B)
- HSPH1 (heat shock protein family H (Hsp110) member 1)
- RPL37A (ribosomal protein L37a)
- TAC4 (tachykinin precursor 4)
- ABCA1 (ATP binding cassette subfamily A member 1)
- EEF1A1 (eukaryotic translation elongation factor 1 alpha 1)
- RPS3 (ribosomal protein S3)
- VIM (vimentin)
- FTL (ferritin light chain)
- AKAP13 (A-kinase anchoring protein 13)
- AGAP1 (ArfGAP with GTPase domain, ankyrin repeat and PH domain 1)
- UBC (ubiquitin C)
- ANGPTL4 (angiopoietin like 4)
- BAZ1B (bromodomain adjacent to zinc finger domain 1B)
- ETS2 (ETS proto-oncogene 2, transcription factor)
- ATF4 (activating transcription factor 4)
- VEGFA (vascular endothelial growth factor A)
- IFIT3 (interferon induced protein with tetratricopeptide repeats 3)
- CALB1 (calbindin 1)
- FAF1 (Fas associated factor 1)
- HLA-B (major histocompatibility complex, class I, B)
- UBA6 (ubiquitin like modifier activating enzyme 6)
- MXRA5 (matrix remodeling associated 5)
- DSPP (dentin sialophosphoprotein)
- RPL21 (ribosomal protein L21)
- TNIP1 (TNFAIP3 interacting protein 1)
- WNK1 (WNK lysine deficient protein kinase 1)
- PABPC1 (poly(A) binding protein cytoplasmic 1)
- NAV2 (neuron navigator 2)
- IFITM1 (interferon induced transmembrane protein 1)
- SRSF4 (serine and arginine rich splicing factor 4)
- MKI67 (marker of proliferation Ki-67)
- RACK1 (receptor for activated C kinase 1)
- BACE2 (beta-secretase 2)
- ATAD2 (ATPase family AAA domain containing 2)
- RPL5 (ribosomal protein L5)
- IRS2 (insulin receptor substrate 2)
- CDCP1 (CUB domain containing protein 1)
- SMC3 (structural maintenance of chromosomes 3)
- TPT1 (tumor protein, translationally-controlled 1)
- RPS17 (ribosomal protein S17)
- DUSP5 (dual specificity phosphatase 5)
- RPL28 (ribosomal protein L28)
- SLC2A3 (solute carrier family 2 member 3)
- PPP1R15A (protein phosphatase 1 regulatory subunit 15A)
- HSPG2 (heparan sulfate proteoglycan 2)
- IRAK2 (interleukin 1 receptor associated kinase 2)
- TXNIP (thioredoxin interacting protein)
- RND3 (Rho family GTPase 3)
- BCAR1 (BCAR1 scaffold protein, Cas family member)
- BIRC3 (baculoviral IAP repeat containing 3)
- EGLN3 (egl-9 family hypoxia inducible factor 3)
- FOS (Fos proto-oncogene, AP-1 transcription factor subunit)
- SLC5A3 (solute carrier family 5 member 3)
- ATP2B1 (ATPase plasma membrane Ca2+ transporting 1)

Decreased expression (100):
- FLNB (filamin B)
- CD55 (CD55 molecule (Cromer blood group))
- IL1RAPL1 (interleukin 1 receptor accessory protein like 1)
- PHLDB2 (pleckstrin homology like domain family B member 2)
- FOXO1 (forkhead box O1)
- HSPA5 (heat shock protein family A (Hsp70) member 5)
- TRIO (trio Rho guanine nucleotide exchange factor)
- VCL (vinculin)
- MBNL1 (muscleblind like splicing regulator 1)
- DPYD (dihydropyrimidine dehydrogenase)
- AHNAK (AHNAK nucleoprotein)
- ITGA6 (integrin subunit alpha 6)
- PDLIM5 (PDZ and LIM domain 5)
- NRG1 (neuregulin 1)
- ANKRD33B (ankyrin repeat domain 33B)
- FOXP1 (forkhead box P1)
- ARL6IP1 (ARL6 interacting reticulophagy regulator 1)
- CAV1 (caveolin 1)
- NEK7 (NIMA related kinase 7)
- NDRG1 (N-myc downstream regulated 1)
- ANXA2 (annexin A2)
- EPB41L1 (erythrocyte membrane protein band 4.1 like 1)
- PALLD (palladin, cytoskeletal associated protein)
- BCL2L1 (BCL2 like 1)
- HSP90B1 (heat shock protein 90 beta family member 1)
- ITGBL1 (integrin subunit beta like 1)
- PGK1 (phosphoglycerate kinase 1)
- POLR2A (RNA polymerase II subunit A)
- FN1 (fibronectin 1)
- NCOA3 (nuclear receptor coactivator 3)
- ITSN1 (intersectin 1)
- SLC45A4 (solute carrier family 45 member 4)
- OSMR (oncostatin M receptor)
- ITGA2 (integrin subunit alpha 2)
- PRELID2 (PRELI domain containing 2)
- CD44 (CD44 molecule (IN blood group))
- INTS6 (integrator complex subunit 6)
- CANX (calnexin)
- PLEC (plectin)
- CUL4B (cullin 4B)
- MYOF (myoferlin)
- TSC22D1 (TSC22 domain family member 1)
- EMP1 (epithelial membrane protein 1)
- MYO10 (myosin X)
- ITCH (itchy E3 ubiquitin protein ligase)
- RAB10 (RAB10, member RAS oncogene family)
- CAPRIN2 (caprin family member 2)
- GNB1 (G protein subunit beta 1)
- AOPEP (aminopeptidase O (putative))
- SULF1 (sulfatase 1)
- HERC4 (HECT and RLD domain containing E3 ubiquitin protein ligase 4)
- BLCAP (BLCAP apoptosis inducing factor)
- DOCK5 (dedicator of cytokinesis 5)
- LDHA (lactate dehydrogenase A)
- MORF4L2 (mortality factor 4 like 2)
- IGF2 (insulin like growth factor 2)
- BMAL2 (basic helix-loop-helix ARNT like 2)
- TMSB4X (thymosin beta 4 X-linked)
- TIMP3 (TIMP metallopeptidase inhibitor 3)
- ACTN4 (actinin alpha 4)
- TMSB10 (thymosin beta 10)
- ANLN (anillin, actin binding protein)
- LRRFIP1 (LRR binding FLII interacting protein 1)
- PICALM (phosphatidylinositol binding clathrin assembly protein)
- C4BPB (complement component 4 binding protein beta)
- POTEF (POTE ankyrin domain family member F)
- HDLBP (high density lipoprotein binding protein)
- GRB10 (growth factor receptor bound protein 10)
- CTNND1 (catenin delta 1)
- CAP1 (cyclase associated actin cytoskeleton regulatory protein 1)
- SEC31A (SEC31 homolog A, COPII component)
- COPA (coat protein complex I subunit alpha)
- OSBPL3 (oxysterol binding protein like 3)
- LMAN1 (lectin, mannose binding 1)
- ADAMTS16 (ADAM metallopeptidase with thrombospondin type 1 motif 16)
- PJA2 (praja ring finger ubiquitin ligase 2)
- CAVIN1 (caveolae associated protein 1)
- PTPN13 (protein tyrosine phosphatase non-receptor type 13)
- RASAL2 (RAS protein activator like 2)
- NRIP1 (nuclear receptor interacting protein 1)
- SBF2 (SET binding factor 2)
- LUZP1 (leucine zipper protein 1)
- DGKH (diacylglycerol kinase eta)
- GRK5 (G protein-coupled receptor kinase 5)
- LMNA (lamin A/C)
- CAMK2D (calcium/calmodulin dependent protein kinase II delta)
- DOCK9 (dedicator of cytokinesis 9)
- RIGI (RNA sensor RIG-I)
- GNAS (GNAS complex locus)
- CLU (clusterin)
- PDIA3 (protein disulfide isomerase family A member 3)
- ZNF217 (zinc finger protein 217)
- SETX (senataxin)
- ZEB1 (zinc finger E-box binding homeobox 1)
- BSG (basigin (Ok blood group))
- RBM39 (RNA binding motif protein 39)
- RALY (RALY heterogeneous nuclear ribonucleoprotein)
- KRT6A (keratin 6A)
- NAB1 (NGFI-A binding protein 1)
- ARHGEF10 (Rho guanine nucleotide exchange factor 10)
